BRD-K72833997
Homo sapiens, Harmonizome dataset LINCS L1000 CMAP Chemical Perturbation Consensus Signatures

Set type: small molecule perturbation
Association: gene-small molecule associations by differential expression of gene following small molecule perturbation
Measurement: gene expression by L1000 assay

Increased expression (216):
SRPRB, SASH3, ARID5A, GABRA1, DHPS, PDSS2, AOX1, CXCL3, GYG1, G0S2, SIKE1, ZNF136, MAP3K20, ZNF669, CSK, SCN2A, SURF1, GTPBP8, AAK1, LRRC40, CDH18, SH2B2, GMNN, DEDD, STAG3L4,
KLHDC2, PMS2P5, SMARCD2, GRIN1, ZFPM2, KRAS, LSP1, CIRBP, IL1B, CCL20, POLR1D, GRM1, SMARCD3, PINLYP, MT1X, TNFRSF9, PCLO, ZCCHC10, GET3, PYGB, TMEM106B, CXCL2, REG1B, BCL7A, TNNT1,
ITGA1, COL4A3, DCAF15, NUAK1, LCN2, RWDD2B, TAGLN3, AKIRIN1, SPI1, KRT23, GUSB, DMRT1, ERI3, AKAP10, HESX1, NOX4, CRTAM, ENTPD6, CBX8, TBL2, MIA3, ATPAF2, NDUFA9, GSTT1, GEMIN8,
WSB1, SNCB, BIRC5, ADAM17, PRL, FAHD2A, ADGRE2, WTAP, CENPT, PID1, ATP2B2, KRT8, YBX2, GOLT1B, PPP1R17, TIMM9, DCAF16, STX8, STAG3, CACNB4, TNP1, COL4A4, PYROXD1, CST8, RBFOX1,
SOCS3, B4GAT1, LAT2, BCL2L1, MRPL2, DECR1, EPHA1, PLEKHO1, IZUMO4, ROBO1, MAB21L1, COPE, SP4, CAMSAP2, DENR, SIM2, MDH2, FUT6, AGBL5, ANAPC2, SLC4A7, MYT1, ALDH3A2, SPTB, ASS1,
HPRT1, UBE2W, TAF5L, IL1RN, RHBG, CAMK1, MPP3, GNAO1, CDK14, C6, STXBP5L, HOPX, CCL21, LYRM9, NUDT15, OPCML, ICA1, ERAL1, CYP2A13, FUT1, MAPKAPK3, PCDH7, SMARCB1, EIF4E, RBM8A,
EMC6, AKIP1, TAGLN, SFXN1, CLEC7A, PPIP5K1, MMP10, APMAP, ALPK1, CILP, SNAP91, INPP5B, GSK3B, ACSL4, COX7A1, WNT16, MYOM1, COLEC11, GABRG2, FPGS, TIMP2, RNF19B, CMPK1, LYRM4, GPR35,
LINC00667, MMP19, YWHAE, EDNRA, MMP12, PPFIA4, CEP15, VPS51, SMG1, MIR124-1HG, HPCAL4, COX16, PRKG1, CXXC4, LINC00623, ABHD11, LMTK2, TMEM184C, RAB8B, RPH3A, TNF, WASL, KDM6B, NDUFB7, SYT17,
LRRC37A3, IFT22, TSNAX, REX1BD, QRSL1, TM4SF5, CRB1, SPOCK1, RIMS2, MFSD11, GPR17, SHC3, ICOSLG, ICOS, RAB6B, FFAR2

Decreased expression (262):
CDK2, PER3, AP3B1, DCTD, PAPSS1, UBE2A, SPTLC2, PTTG1IP, EDRF1, CASK, ALDH18A1, ZNF197, MAN2A1, TRIP11, ABCD4, TAP2, ZNF638, ICMT, C2orf68, PIGG, EPRS1, JAK1, POGK, SEC23IP, THOC2,
ZNF609, GNAQ, RPS2, PLCE1, CAB39, ITGB1, MYOF, KRCC1, PDE8A, DHX57, NUP205, NSD2, PCBP1, SECISBP2, FNDC3B, MTM1, NEK9, NFX1, DDX46, RFC1, ITPRID2, HDAC3, ARHGAP17, HLA-B, TCERG1,
NUCLEOLIN, KIF13B, SH3BP5, NPHP4, RTCA, NCBP1, PPWD1, TNPO3, IQGAP1, GNRH1, IK, CDC16, MTO1, CDC123, TRAM2, SLTM, RBM19, RUFY1, EXOC2, LTA4H, PDS5A, FCGRT, MDFIC, STAG1, SEPTIN2,
TMEM109, AFF1, PHF3, ME2, GDF5, HLA-C, MIEF1, ARHGAP19, AHNAK, TFG, CD177, IDE, CNPY2, POLA1, EIF5B, EP400, PDCD11, MAPK14, DRD3, LGR5, CTNNA1, IFNA17, AQR, SERTAD2, COPB2,
PDIA5, MELK, TAL1, DOCK1, CDC50A, TDP1, GPR88, SPG21, EFNA1, PARP4, POLR1HASP, URI1, ERCC5, SMARCAL1, HSD17B4, TEX261, MAG, NPY1R, CASP7, KRT37, HLA-G, PHKB, RDH8, MSL3, ECPAS,
RACK1, TJP2, AOC2, RALB, CREG1, XRCC5, DAP3, ZDHHC6, ROCK2, SKIC3, ATP2C1, TSPAN3, DNMBP, SCTR, NSMCE4A, FEZ2, DRD4, PGF, WNK1, RCOR1, SENP7, MS4A2, SPTLC1, CDK5RAP2, HSP90AA1,
CHRNE, RAB3GAP1, LYPLA2, PSIP1, DUSP11, ANKRD17, MYLIP, FAM20B, RBMS1, XPC, KHDC4, TESK2, HTN1, MMP28, PPIP5K2, MSANTD2, PUM3, GNG5, SRPK1, LPAR3, YWHAH, TMEM164, RXRG, NCK1, SPTBN5,
APC, NPAP1, ZFAND5, ARL4C, DHX9, MBTPS1, CAPN2, ACSM3, FIRRM, RFX5, PSMD1, XCR1, USP6NL, RTN4, ECHDC1, CTSZ, BTAF1, MSH2, SLC20A2, KDELR3, GUCA2A, SRSF1, PITRM1, PDE6A, IGF2R,
FAM182A, ANAPC1, UNC5B, CAPRIN1, KIF2A, MYO1E, ACLY, TRPV2, ANKS1B, THAP9-AS1, TCF12, H2BC9, E2F5, MEX3D, SCP2, TBCA, VCP, LMAN1, CCDC88C, SOX2, TASOR2, HNRNPA0, HBE1, UNC93A, ZNF667,
ZNF814, DDX27, LRIG1, SFSWAP, NOLC1, HEXIM1, KCNN3, ZNF510, STARD3, MACIR, UBE2V1, EIF6, NEDD4, HSPA4, NHERF2, IL4R, SLC46A3, TENT5A, SIK3, SOX4, ADAM10, LYST, ZRSR2, HARS2, DLG1,
SF3B1, B2M, HLA-F, UPF2, UBR7, KIF24, IGF2-AS, EMP3, RNF111, TAPBPL, PRDM4, KLF8
